CR1L
Homo sapiens, Harmonizome dataset LINCS L1000 CMAP CRISPR Knockout Consensus Signatures

complement C3b/C4b receptor 1 like (NCBI Entrez Gene Database, 1379)

Link: https://ncbi.nlm.nih.gov/gene/1379
Set type: gene perturbation
Association: gene-gene associations by differential expression of gene A following perturbation of gene B
Measurement: gene expression by L1000 assay

Increased expression (250):
NFATC3, BMP4, SSBP2, PROM1, METRN, LTF, MGP, CCN2, NEAT1, SLC38A1, APOD, G0S2, WDR7, TIMM22, MAP7, NBPF10, SDC2, CYP1B1, S100P, PSD3, SIRT3, PCDH9, RPS4Y1, PLA2G2A, ZNF423,
LYZ, DES, MYO5C, CD14, EPB41L4B, GPSM2, BRD4, CD163, CLU, HNRNPA0, IRS1, NUDT9, MARCO, HOXC6, PCP4, STXBP2, KAZN, BRD2, ACTA1, HSPB1, SYNM, FHL1, GNA11, BGN, TUBB4B,
BMP2, ABAT, GRB14, TTN, OLFM4, RELN, ATP8A1, STAT3, AK1, LEPR, CUX1, DPT, ACSL1, SIM2, KLHL41, REEP1, BLNK, EFNB2, ELAC2, CHI3L1, TNNT1, CAMP, AGPAT5, PIK3R1, ENO3,
PBX3, CCL18, SRPX, POU2AF1, LEF1, AGR2, CHAC1, MYL2, KRAS, SLC26A2, NAA15, TNNC2, PLXND1, CRISP3, AGAP1, VAMP1, MYOT, PKIA, WDTC1, ADGRA3, KLF5, DKK1, ELN, FLNC, SKIC2,
NBEA, DPYSL2, STEAP3, EHHADH, TCF4, RAPSN, MGLL, MACROD1, ZNF91, THBS4, ANKRD11, VPS4B, TNNC1, SLC35D1, MLXIP, ID1, GULP1, LIMCH1, TSPAN13, RHOBTB3, CCNA2, GOLM1, EEF1A2, TSPYL5, MAZ,
CXCL5, ZBTB18, ABHD2, PDPK1, OSR2, GOLGA8A, NFAT5, MYL1, UAP1, PRSS3, IGFBP5, CLDN3, COL4A3, PLCB4, SLIT2, CSGALNACT1, ANXA3, H2AX, H1-0, CNOT7, FUS, AKAP8, CLIC3, CTSZ, PDLIM3,
TNNI2, CRY1, DDAH1, FLII, MAP1B, MAGEA12, MEF2C, LRCH4, ACADVL, TMSB15A, MLF1, OLFML2B, TAF15, EFHD1, TRPS1, TSPAN4, ASS1, USP13, CKM, SLN, NFIB, RALGDS, TGFBI, SMARCC2, TFF3,
CRABP1, RRAGD, PDLIM4, GSE1, KDM5D, MYBPC1, LRRFIP1, ACTC1, MAPKAPK2, AMPD3, ABHD3, NCOA1, ID3, TIMP1, HMGB1, FZD2, ARHGEF10, SLC39A4, TECR, KMT2A, CDC20, ENTPD4, CDH17, INHBA, GSK3B,
CHD4, CALCA, FTH1, MMP9, CD82, EPS8L2, SDHAP1, TMCC1, PLXNB2, LOC283683, ZMYND8, POLR2L, RNF115, LPCAT1, NID2, FOXD1, CPT1A, KRT7, TGFB1, MAB21L2, MSL1, DGKZ, USP4, GAS6, CCL21,
SCAF4, USP47, MCM7, MB, DYNLL1, COL9A3, TWF2, DCAF10, INSR, TUBB6, LRBA, ANKRD36, XK, ATP2A3, DLK1, EFHD2, CFD, NUDC, PPP1R14B, EREG, PDE4DIP, MYH3, HOMER1, AOPEP, C1orf56

Decreased expression (250):
TNFSF10, IFI27, LSM5, IFI16, DEFB1, RTP4, IFI44L, DNAJA3, CASP1, GBP1, EIF5A, IFIT1, CXCL10, GJA1, PDZK1IP1, IFI6, WFDC2, TACSTD2, CSTA, SERPINB2, CXCL11, KRT14, MX2, SPON1, AK4,
CCL20, SRC, KRT17, IDO1, RGS1, BAMBI, CALML3, IFIT3, APOBEC3G, LPAR6, PI3, SLAMF7, ACP3, RSAD2, KRT13, HPGD, LGALS2, AIM2, CD48, IFI44, KLK7, BBOX1, MYO1C, ALG8, ID4,
TRIB2, PRAME, PAK1, RALB, SLC16A1, LGALS3BP, BTG3, CA2, CX3CR1, LAPTM4B, JCHAIN, SERPINA1, OAS1, KRT6A, OAS2, MMP11, CFI, COG7, ADH5, VCAM1, LCP1, LGALS13, EGR2, CLNS1A, KRT5,
GPX1, LST1, STXBP6, GPR65, ATP5F1C, AMH, SPRR3, NDUFB1, S100A10, HEY1, COX7A2, GZMA, S100A2, CLDND1, ENTPD1, MARCKS, THBS1, MAFF, ADM, SERPINI1, DEFB4A, SLC15A2, CFB, RNF128, BPHL,
NCOA4, HNMT, ISG15, DPYS, ISG20, CD200, BHMT, IVNS1ABP, SAR1B, MME, PLAT, IL1RAP, RAB38, NOX4, GMPR, OAS3, SLC17A3, ADO, EMX2, EAF2, GNLY, TSPAN6, TLR3, PSMB9, SPRR2B,
CX3CL1, KLK8, CCNA1, S100A7, RNF167, SPRR1B, SNX10, TDRD7, PRSS21, HOXB2, CASP7, CRYBG1, MEIS2, CDH6, LY96, TRIM21, IFIH1, CREBL2, USP18, BIRC3, KMO, DIPK1A, DNAJB9, GCH1, HSD11B2,
NMB, XIC, MSMB, ANKS1B, GPX2, RPS5, FXYD3, EVI2A, CD86, CAMK2N1, EIF5, SH3GLB1, AQP3, DYNLT1, GRB7, IKBKE, IFIT5, XBP1, TKTL1, PSMA6, RANBP1, BST2, C1QBP, GNA13, ARHGAP15,
TNFSF4, TFEC, TFPI, MLANA, MPZL2, RCAN1, NAB1, KRT6B, XCL1, KLK10, CHMP5, DPP4, PTGER3, B4GALT4, GBP2, C3, PHLDA1, PTPRG, KLK6, PAGE4, GATM, MOCOS, RARRES2, APOL6, CREM,
FMO1, MAP3K8, TSNAX, HTRA1, SOX17, ARSL, AKR1B10, TNFAIP3, APOL2, HOPX, APEX1, TMEM14A, IFNG, DIAPH2, PHACTR1, GOLT1B, RIGI, MMP7, AGA, TFPI2, CA14, THBS2, HLA-DQA1, CHCHD2, DDX60,
SLC16A4, CEACAM1, SLC6A14, LINC00623, HOXB7, IVL, SELL, CETN2, BCL2L13, TIMP3, CLEC2B, PSMA2, CD69, KANK1, NDUFAB1, GAB2, ABCG2, GLDC, NDUFB5, FABP5, NARS2, FOLR1, COPS2, BCL2A1, GIMAP6
